# Epirubicin-2.7 mg/kg in Saline-Rat-Heart-3d

Organism: Rattus norvegicus
Source: Enrichr library DrugMatrix
Set type: genes differentially expressed in rat or human cells and tissues after a compound
Resource: https://ntp.niehs.nih.gov/drugmatrix/

Up-regulated or higher (331):
Slc7a6, Dkk3, Rnasek, Mrpl17, Ppp2ca, Pdlim1, Ivns1abp, Ncln, Nploc4, Dennd5a, Acyp1, Timp4, Pnpla2, Slc16a1, RGD1564906, Glul, Klf9, Depp1, Ppp2r1b, RGD1561181, Tnfrsf12a, Cav1, Rab11b, Ppp1cb, Cdkn1a,
Tob2, HIST1H4B, Hmgn1, Psmc1, Rbm18, Psmd4, Cyp4b1, Cycs, Tsc22d3, Fam107a, Vps51, Ppfibp1, Lamb2, Ldha, Urgcp, Atp5mc2, Ndufa10l1, Hnrnpa1, Fhl1, Tspan3, Iars1, Ap1s2, Mmp2, Gpc1, Kdelr2,
Alpk3, Ephx1, Psmb7, Sdcbp, Txnip, Dsp, Use1, Gfpt2, Sh2b1, Slain2, Pola2, Ifngr1, Golga7, Phlda1, Uqcrc2, Tnni3k, Rock2, Clic5, Eif4ebp1, Wbp2, Ccn2, Dus1l, Auh, Psma6, Itpa,
Bckdhb, Ptp4a3, Ece1, Gpihbp1, Serping1, Adamts9, Pgm5, Bola1, Pbld1, Laptm4b, Oxa1l, Sesn1, Hmga2, Gda, Rheb, Gadd45a, Fkbp1a, Ube2b, Asxl1, Usp2, Pkp2, Cdv3l1, Prpf6, Amhr2, Fbxw5,
Exosc4, Tcp1, Atp1b1, Pnrc2, Cd63, Acad8, Psma1, Xirp1, Ttc1, Tgm2, Scmh1, Pacsin3, Psmb3, Plekha1, Penk, Cd36, Klhl41, Cryab, Sorbs2, Nol3, Ca14, Eln, Vmp1, Psmc2, Vps25,
Nme1, Perp, Obscn, Stradb, Wls, Gsta2, Afg3l2, Serf2, Retsat, Bzw2, Rhoc, Pkig, Bnip2, Akr1a1, Cox6a2, Cox14, Ppm1b, Actn2, Klf15, C19h1orf198, Eif5b-ps1, Mgp, Osbpl9, Cyp51, Psme4,
Selenop, Sod1, Scn4a, Inhbe, Rps20, Tprg1l, Fxyd2, Hnrnpm, C10h17orf58, Phlda3, Cdc42, Vnn1, Txn1, Pggt1b, Mrps25, Rpl23, Anxa2, Mgmt, Rbbp7, Aldh3a2, Cpt1b, Usp28, Hipk1, Bsg, Ivd,
Sod2, Gpx3, Cxcl11, Sdf4, Hadhb, Rpl10a, Anxa1, Itm2c, Ltbp4, Ccdc47, Anp32e, Tsen34, Cbfb, Hspa8, Rps15, Akr1b1, Nnt, Scn7a, Serbp1, Prdx2, Rraga, Pgap6, Nek7, Lhfpl6, Man2c1,
Per1, Tubb4b, Abcf1, Capg, Cipc, Rbm10, Pdlim3, Csrp3, Hspb8, Ndufa5, Stat3, Adprs, Enc1, Ppif, Glod5, Ybx1, Cops4, Atp5mc3, Tpm4, Ndufb5, Ddx1, Nedd8, Habp4, Lmod2, Kcna2,
Lmcd1, Nlgn2, Cebpd, Sub1, Casq1, Hnrnpk, Grpel1, Bst1, Rps19, Fgl2, Prdx1, Ddc, Cavin3, Sertad1, Hfe, Gsta3, Rapgef5, Gypc, Col4a1, Cops9, Pdk4, Rps6, Gpcpd1, Bpnt1, Hrg,
Pld2, Dapk1, Sln, Alas1, Neurl2, Os9, Rnf10, Itgb1bp2, Mrpl43, Rpl10, Mxd4, Fmc1, Capn15, Maf1, Atf3, Kars1, Mdh2, Ptgr1, Gpat4, Sumo3, Mrfap1, Arrdc2, Lyve1, Tceal9, Etf1,
Tsc22d1, Tmed2, Ctbs, Srsf5, Eif4a1, Med25, Slc4a1ap, Apoe, Lgals8, Sytl2, Sult1a1, Tns1, Btf3, Mgat3, Ptgr2, Nit2, Anxa5, Abra, Rpl12, Atp5po, Vdac2, Tmem82, Resf1, Cidea, Lamtor2,
Wbp1l, Gpnmb, Tcp11l2, Bag3, Tacr1, Tnfsf12, Minpp1, Slc26a8, Npm1, Herpud1, Spink8, Hmox1, Trim35, Scn1b, Pyroxd2, Ipo7, Adora3, Rack1, Dab2ip, Hmgn3, Rpl39, Pecr, Atp5pb, Tpt1, Phb2,
Ehd4, Col14a1, Wsb2, Copa, Plpp3, Cs

Down-regulated or lower (269):
Acot13, Chpt1, Mrps28, Qki, Ppp1r18, Clu, Fitm1, Cxxc5, C13h1orf115, Efnb3, Alas2, Adprhl1, Kmt5a, Fth1, Coa5, Iqsec2, Manf, Cox19, Arhgap21, Ndufb7, Pacsin2, Sptbn1, Ehd2, Dlc1, Dhrs7c,
Adgre5, Pcsk7, Rangrf, Ndufs2, Cox8b, Col6a3, Phospho1, Lrpprc, Trak1, Zfand6, Acta2, Fos, Plec, Rps8, Myl3, Cpne3, Slc25a3, Atp5mf, Ntmt1, Arid2, Rere, Tcea3, Slc12a7, Tjp1, Selenoh,
Idh3g, Mrps16, Akap17a, Mrpl45, Ndufaf8, Nudt4, Plcg1, Pklr, Smad5, Cd74, Ndufs6, Macrod1, Rtn2, Bpgm, Tpd52l1, Tcf4, Rnpep, Ppp1r3c, Gmfg, Rcan2, Oxnad1, Pgam1, Eef1b2, Ddit4l, Hhatl,
Rab5if, Pdk1, Atp5f1a, Dlat, Casq2, Ucp2, Inha, Atp5f1c, Hdip1, Rrad, Dcn, Klf4, LOC690109, Ckap5, Smyd2, Slc2a4, Snrnp27, Fem1b, Map2k5, Acaa2, Hk1, Pgk1, C20h6orf136, Schip1, Timm21,
Mlip, Msl3, Pnp, Acat1, Smap2, Kmt2b, Ndufs7, Flna, G0s2, Pnrc1, Churc1, C1h19orf81, Araf, Cisd3, Ndufb8, Rrm1, Ehd1, Pts, Babam2, Mrps7, Gbe1, Kcnt1, Kgd4, Tagln2, Ibsp,
Atp5f1d, Prph, Uqcc2, Tmem41a, Ndufb10, Acta1, Dst, Fhl2, Lyz2, Egln1, Tmem14c, Mavs, RT1-DMb, Zeb1, Ywhah, Ier2, Papss1, Doc2g, Tle5, Ppa1, Mrpl27, Ackr3, Sgcb, Swi5, Stard7,
Arl6ip5, Pxmp2, Mrpl4, Ldhal1, Popdc2, Myadm, Ccnd2, Lgals1, Tmed7, Mag, Pkdcc, Cavin2, Amfr, Vegfa, Hprt1, Mtch2, Mmp15, Mpc1, Rgs5, Gja1, Otud4, Lrrc4b, Rbpms2, Hspa5, Ldhb,
Bola3, Nisch, Mpnd, Cdip1, Btg2, Rps17, Tnni3, Inpp5a, S100a16, Timm17a, Podxl, Adamtsl4, Uqcrh, Slc35f5, Vtn, Pitpnb, Sh3bgr, Smtn, Psenen, Sert1, Hadh, Guk1, Hmg20b, Tmem126a, Psme1,
Ndufa3, Slc38a2, Hspb6, Ola1, Nme2, Calm2, Mmp14, Wdr1, Myh11, Sdhd, Vegfb, Cxcl12, Dnajc15, Acy1, Ankrd9, Sparc, Tagln, Rtl8a, Shmt2, Luc7l2, Asic3, Hrc, Ldhd, Acads, Tfrc,
Jun, Ppp1r9b, Mrps35, Son, Shank3, Ran, Hltf, Atp5mc1, Lamp1, Cisd1, Pla2g5, Vim, Tpm1, Mylk3, Sorbs1, Nap1l4, Rsad2, Acadl, Irf7, Tmcc2, S100a1, Psmb4, Mims1, Ywhae, Trak2,
Mrpl41, Ndufv2, Aqp7, Samm50, Ybx3, Ckm, LOC100910973, Zfp36l1, Cox10, Timm10, Igfbp5, Cox7b, RT1-Da, Ccng1, Hopx, Rpsa, Ndufb11, Crat, Ndrg4
